Organism: Homo sapiens
Source: Harmonizome dataset LINCS L1000 CMAP Signatures of Differentially Expressed Genes for Small Molecules
Set type: small molecule perturbation
Association: gene-small molecule associations by differential expression of gene following small molecule perturbation
Measurement: gene expression by L1000 assay

Increased expression (21):
SCPEP1 DOK5 ZNF395 PCSK1 G0S2 MME GULP1 CRYBG1 VAMP1 COL1A2 HOXD1 CRABP2 GABRE AUTS2 PRR15L CHAC1 CILP VTCN1 ANXA4 DHRS3 FLRT2

Decreased expression (13):
BAG2, CD59, CPS1, CXCL8, FOLR1, KRT17, MARCKS, PLAC8, S100A2, SLPI, STOM, TAGLN, UAP1

Gene set: BRD-K76617868_-666_A375_6.0_h_10.0_um
